Organism: Homo sapiens
Source: Harmonizome dataset LINCS L1000 CMAP CRISPR Knockout Consensus Signatures
Set type: gene perturbation
Association: gene-gene associations by differential expression of gene A following perturbation of gene B
Measurement: gene expression by L1000 assay

Increased expression (249):
KRT7, ADI1, TGFBI, VCAM1, DLK1, SERPINE2, GABRE, LYZ, ABCC4, S100P, ANPEP, CYP1B1, CDC45, RPA3, MET, CXCR4, PCNA, MAD2L1, EFNB2, SERPINA1, SCG5, ID3, LOXL2, GPX1, RPS4Y1,
NID2, PCK1, IGFBP5, DCT, SRGN, CDH2, LEF1, DEFA5, KRT19, OLFM4, MMP9, COMP, BTF3P11, CD40, KRT18, C1QB, MDK, GALNT1, ID1, UGT2B28, ICAM2, APOB, SOX9, CADM1, ZNF274,
C1QA, TYROBP, FAM171A1, ABCC3, REG3A, AKR1B1, SMYD2, SKIC8, GOLGA8A, GSTO1, LYPD1, THBS1, CHI3L1, MGAM, H2AX, CLCA1, C3, POLR2D, RRBP1, DSP, ENC1, FOXF1, CERK, ISLR, TPRKB,
NR3C1, SNAI2, DHRS2, VEGFC, CFI, RAP2A, REG1A, DEFA6, MARCKSL1, PLAT, BTBD3, NBL1, HEY1, CHMP6, LIMCH1, CCNB2, COL11A1, SOCS5, NPM3, WNT5A, FGFR3, DDX42, CENPU, HSPH1, HMGCS2,
FUCA1, LIPG, ADM, MS4A3, ELOVL6, SPEN, CCND3, GNG11, SPCS3, EXOSC8, BRCA1, HYOU1, IL7R, TSPAN4, NNMT, ZSCAN18, COX7A1, DNAJB6, PDLIM3, TIMM8B, TPD52L2, ADAMDEC1, FOXF2, MCAM, FRZB,
APOA2, MSLN, KLK6, AMIGO2, IGFBP2, BIRC2, TYMS, ORM1, TARDBP, CD3D, TRIM28, CLDN4, RPIA, NEK2, CD320, VWF, PDGFC, PRKCSH, CPS1, UCHL3, SYNDIG1, CHP1, STC2, NMU, ALDH1A2,
PIMREG, TSC22D1, APOA1, DSCC1, BEX3, PASK, VBP1, SUB1, SLC26A3, UBE2S, VIM, NKX3-1, AOPEP, ALOX5, UXT, MICALL2, BANF1, SELENOW, TM4SF4, SLC25A13, AHSG, CROCCP2, VAMP3, ARNT2, DUT,
TPSAB1, SAMSN1, CXCL8, PDLIM5, GMPR, DNAJC24, KRT20, MMP7, TIMM10, TYRP1, FABP1, EIF1AY, GPX3, NEDD4, REG1B, NMT2, RNPS1, TIMM9, NUDT15, A2M, CCNF, CDH3, HHEX, MRPL12, COL9A2,
TM4SF20, ITIH2, RRM2, SLC25A11, POU2AF1, MS4A4A, SCD5, NMB, TFF3, KDM5D, KPNA3, PBK, CNOT7, TIPIN, COL6A3, NCAPG, HMGB1, KRT8, MEOX1, BHLHE41, COMMD4, THAP11, PANK2, TIMM17B, LRP12,
IGFBP1, THYN1, AKR1B10, MRPL23, ALG5, QPCT, TGDS, FGF13, CLDN5, SLC39A14, NFE2L2, SLCO1B3, ORC5, PFN1, CEACAM5, TIMP1, KIF15, NDUFB7, AKR7A2, SPINK4, FCER1G, MT1X, CCDC85B, GINS1

Decreased expression (250):
NFKBIE, CRYBG1, SERPINB4, CYP4B1, SELENOP, CXCL14, NFATC3, AQP3, AHNAK2, TGFBR3, SERPINB3, ZNF589, S100A7, PBX3, CHRDL1, SPINK2, GPM6B, SYT1, CYFIP2, VCL, XPO7, LRRN3, SYNE3, BTG2, APOD,
MGLL, WLS, CALB1, SCNN1A, STX3, BLNK, GULP1, STK10, MKNK2, MCL1, KCNAB2, EGFL6, SPRR1B, TMBIM6, SLC39A6, S100A2, TAOK3, MUC1, TRIM22, SPRR3, KRT14, PAK1, RAB25, SERPINA3, CLIP1,
COL4A5, WIF1, NCK1, LSP1, DENND1B, GADD45A, GCH1, GLTP, TTC39A, IGF2BP3, CLEC2B, RAB11FIP1, SERPINA5, LPP, SCPEP1, CCL14, CLTB, RNF10, HAL, CALCA, WARS1, AGL, PTPRZ1, HSPB8, USP9X,
DDX11, MICALL1, ISCU, PRSS23, XIC, CTSK, ATP1B3, ACTA2, SLC6A14, EZR, PMAIP1, IRF1, ACTN4, CDKN1A, MAP7, LCP1, LRRFIP1, MAN1A1, HCP5, ME3, ZMYND8, DNAJC12, HPGD, ITGA6, MOK,
SAMHD1, VSNL1, ESR1, GBP2, ASPN, CCDC92, IFI44L, NPEPPS, YBX3, H2BC5, IFI27, DSG3, SPRR2B, GSTA1, TACSTD2, TUBB2B, P2RX4, MME, HIPK1, MVP, YES1, LTA4H, KRT1, PWP1, ZFP36,
SPRR1A, KRT5, HOPX, SHROOM2, CHGB, CRELD2, SLC35G2, SLC38A2, SNAP25, CRABP2, TLCD3A, LMO3, ZEB2, PRKCB, OAS2, S100A11, APLP2, LAMP3, CORO1C, WNK1, MXRA5, FBLN1, DLST, ALDH6A1, SLC7A8,
BPHL, CTBP2, OPTN, CLDN1, GAB2, OAS3, MAFB, COG7, NVL, TFCP2L1, SOCS2, IMPA2, EIF4G1, PPP3CA, TENT5A, PELI1, BEX1, RHCG, EXOC5, CD52, ECH1, PNMA1, PFKP, UBXN7, TSPAN8,
ECPAS, ANK2, CTSS, ARPP19, SERPINB9, GUCY1A1, TXNRD1, VAV3, ACTG2, F2RL1, LIMA1, LDLR, CAV1, DCN, MEIS1, KLF6, RUNX3, GPR87, SPATA20, MYO1B, TPPP3, AHNAK, MOAP1, TXNIP, RBBP7,
MID1IP1, WSB2, FOXN3, SLC15A2, NPC1, ZBTB1, ERMP1, BSPRY, USP6NL, GPER1, MLLT10, KRT6A, PPP1R16B, CES1, ESRP1, IVL, CALML3, CELF2, ABCA8, ABHD17B, COL21A1, FLRT3, RPP38, GALNT3, PHLPP1,
ATP6V1A, MCTP1, LORICRIN, CD58, PAWR, AHCYL2, ZMAT3, APOL2, DNAJA1, VNN1, CCN5, CD8A, MKNK1, MRPL42, MLEC, NFKBIA, PRPH, CA12, WDR26, COL3A1, ATP5F1B, DNMT3A, ECHDC3, CLIP2, ENSA

Gene set: UBE2N
ubiquitin-conjugating enzyme E2N. The modification of proteins with ubiquitin is an important cellular mechanism for targeting abnormal or short-lived proteins for degradation. Ubiquitination involves at least three classes of enzymes: ubiquitin-activating enzymes, or E1s, ubiquitin-conjugating enzymes, or E2s, and ubiquitin-protein ligases, or E3s. This gene encodes a member of the E2 ubiquitin-conjugating enzyme family. Studies in mouse suggest that this protein plays a role in DNA postreplication repair. [provided by RefSeq, Jul 2008] (NCBI Entrez Gene Database, 7334)
Link: https://ncbi.nlm.nih.gov/gene/7334
